CPD003 PC3 6H-tridihexethyl chloride-10.0
Homo sapiens, Enrichr library LINCS L1000 Chem Pert

Set type: genes differentially expressed after treatment with a drug or compound
Resource: https://clue.io/

Up-regulated or higher (53):
ABHD4, ACO2, ACTC1, AKR1C1, APOC4, ASGR2, ASIC2, ATN1, ATP4B, ATXN7L1, AURKA, BCAT1, BEX4, C2, CALM1, CAPRIN2, CASKIN2, CCL18, CDHR1, CLDN7, COPZ2, CREBBP, DHRS12, DLEC1, DOC2B,
DOK4, DUSP1, EHD1, EMC7, EPHB2, ETS2, FGFR2, GABRA4, GALNT3, GAR1, GTF3C2, GYG2, GYPA, HNRNPL, IGFBP1, IGHM, KLHL21, NOSIP, PAK4, PLK1, POU5F1P4, PPP2R3C, PUDP, RAI14, RETREG2,
SLC25A16, SOX11, TMCO1

Down-regulated or lower (68):
IPO9 EPS8L2 ID3 MOCS2 ITGB4 NCK1 UTP14A SHTN1 KIAA0319L IFRD1 NR0B2 RGS9 NBR1 CXCL2 KDM4C MEIS3P1 PRAMEF12 H2BC8 ACTL7A LMO4 ZCCHC24 CDC14A TBC1D1 MVB12B IFT74
PATJ TM4SF1 PLCE1 ST7 NOX4 NSUN5P1 KATNA1 NR0B1 NR4A2 ULK2 SOS2 ECPAS NRXN2 KIAA0509 PPFIBP2 CHRNA5 PLXNB2 ATP2B1 NEU2 IPO7 TM6SF1 ITGB5 POU3F2 NEMP1 ITPR1
HUNK BECN1 TOMM34 NPM1 IL16 PPIA PLPP1 ATP6V0A1 NRIP1 FZD9 HAVCR1 PRAMEF11 BNIP3 DTNA PSORS1C2 PTGDR MAP2K2 PTMA
